Organism: Homo sapiens
Source: Enrichr library HDSigDB Human 2021
Set type: gene signatures collected for Huntington's disease research
Resource: https://www.hdinhd.org/

Genes (64):
TXNDC11, SORBS2, EXPH5, ENO4, CDK5RAP1, SEMA7A, FMNL1, ZNF780A, ZNF605, MATN2, ACOT9, ALOXE3, SLC35A2, ABLIM1, PLD3, HDAC4, KLHL29, RNF113A, FEN1, PRIM2, PXN, ADGRL1, ZDHHC14, KLF11, ASB6,
KANK1, SART3, PLEC, EXD2, CHMP4C, NOL9, SLC39A14, CENPT, SPTAN1, OTX1, PHACTR2, LRFN4, RBM14-RBM4, BANP, CNDP2, CFLAR, CNR1, DNAAF5, MAPK8IP2, PHF13, ZNF655, ZBTB47, NRXN2, KCNH1, PLEKHA7,
TFCP2L1, THOP1, RBM14, SLC27A4, UFSP1, RNF26, TTC19, SPTBN2, SREBF2, HS6ST3, KDM8, CPNE8, CAMTA2, GART

Set: Genes Changed In iSPNs Of 3 Mon HdhQ111 Vs HdhQ20 PMID32681824
Study: PMID:32681824
